Organism: Homo sapiens
Source: Enrichr library LINCS L1000 Chem Pert
Set type: genes differentially expressed after treatment with a drug or compound
Resource: https://clue.io/

Up-regulated or higher (23):
PYY, ACKR4, IL13RA1, DMWD, HLA-DMA, AKR1B1, ART3, AURKA, EVC, IKBKB, ATP5F1D, GINS3, HLA-DRA, SHTN1, ZNF83, PRPF18, KRT38, CCN2, ATP2B2, BNIP3L, HTR3A, XBP1, NR3C1

Down-regulated or lower (39):
CEP135, GPRASP3, CCR9, CAPRIN1, SKIC2, ARRB2, ATRX, RALB, AGRN, ANKRA2, EPHB1, LDB3, CALY, IL1B, NRG1, KCNK5, ARL3, DSG2, RPIA, GNAS, DKFZP434A062, UTP25, ATP6V1D, BHMT, ATP6V0A1,
LYRM1, BCL6, DACT1, GYS1, SORBS3, GJB5, ACSBG1, ACSL5, GPER1, BAIAP2, GNB5, TMEM258, GPR161, LHX2

Gene list: CPC004 VCAP 6H-sb 218078-10.0
